Gene set: GW-405833
Species: Homo sapiens
Database: Enrichr library LINCS L1000 Chem Pert Consensus Sigs
Set type: genes differentially expressed after treatment with a drug or compound
Resource: https://maayanlab.cloud/sigcom-lincs/#/Download

Up-regulated or higher (246):
GPNMB, SHMT2, ARL1, PSMA6, CST1, BNIP3L, DUSP4, GAS1, CREM, CBLB, TIMM9, PENK, ARMCX2, DOK5, FADS1, AP1AR, CLDN7, XBP1, HMGB3, PHYH, STEAP1, TGIF1, SQSTM1, ZFAND1, DNAJB9,
COL14A1, ATXN1, HTR2B, TRMT11, GPX4, CCN3, PCP4, CNIH1, CTSB, RGS3, TFPI2, GFPT1, SPP1, NPC1, SELENBP1, THBS2, ACVR1, CIB1, ETS2, RSL24D1, SEC24D, MDK, CD58, SLC44A4, PDZRN3,
LARP6, TFPI, MGP, PCK2, TFF3, ARHGEF2, PID1, SYT1, DSE, FTH1, INSIG1, STC2, GATA6, RGS2, TSPAN8, VEGFA, GREM1, CDC25B, HBB, CTBS, SPRY2, PDGFRL, PSPH, IGFBP1, IER3,
VCAM1, UPP1, MAT2B, XPOT, HES1, CDKN1B, ZHX2, CEACAM6, TBX3, TYROBP, MMP14, CCL20, SMAD1, ADGRE5, LYZ, LGALS1, DDIT3, IGFBP5, ASF1A, OLFM4, MUC5B, CDK7, GOT1, CEBPB, CYP1B1,
TNFAIP6, SQLE, TRIM2, STAR, TCEA1, CPVL, FDFT1, SPTSSA, CEBPG, NID2, FST, DLK1, PHGDH, NTRK2, PLCB1, SNAP23, GK, EAPP, BET1, PHLDA1, NPC2, ZNF226, HMOX1, NR3C1, SRGN,
MSMO1, SLC16A6, IDH1, LY96, TSPYL5, NDN, UGDH, TXNRD1, FADS2, TIPARP, CNIH3, SRP54, C1R, SC5D, HMGCS1, CDKN1A, GSTO1, MPC1, ALDH2, RAMP1, TMEM165, ZNF451, ACAT2, SCD, CEACAM5,
SLC39A8, TFF1, AGA, NMI, TMEM267, TGDS, TMEM14B, NFIL3, AVPI1, S100P, LUM, CHI3L1, RAB20, SLC1A1, KCNE4, PDLIM4, SHISAL1, ELOVL6, TNFRSF1A, CGRRF1, MX2, KDELR3, NQO1, ASNS, JCHAIN,
ANG, CEMIP, CXCL6, TRIB3, ALDH1A3, LIPA, BGN, IGFBP4, HNMT, HSPA13, PLAT, SORBS2, DUSP6, CCL2, WIPI1, FDPS, INHBA, PSD3, SLC7A11, SERINC5, SAR1B, KRT19, SDS, WTAP, SPON2,
MOCOS, RAB9A, IL6, POLD4, GNG11, GEM, NUPR1, KLHDC2, NAMPT, PAPSS2, SDCBP, GCLM, FOXF1, ASPN, CD55, LPAR1, TSC22D1, ATP9A, GOLT1B, KCNK1, KYAT3, LHFPL2, IDI1, GPR137B, SLC2A10,
CXCL8, IL1R1, PIR, SEC23A, CTH, PPP2R3C, DDIT4, SOX4, TGFBI, SMAD3, PLA2G2A, FHL2, ACKR3, EVI2A, ASS1, SNAI2, RNF5, UGT2B17, PTGES, GDF15, AMDHD2

Down-regulated or lower (248):
TIE1, ADGRF5, HSPA8, CCNE2, TIMP3, CDK5R1, POLD1, FILIP1L, TNF, TEX2, TACSTD2, MYBL2, CSRP2, TAL1, VNN1, TUG1, MTHFD1, CAVIN1, AZU1, CA9, MCM2, MCM10, RSRP1, JMJD6, MCM5,
COL4A5, RFC2, PRKACA, TGFB1, JUP, CELSR2, AQP1, NBEAL2, MXRA5, CTSZ, GATA2, ACSL1, TGFBR2, CRYBG1, S100A8, TPD52, KLF7, FASTKD5, LAPTM4B, SNRNP70, PELI1, GINS2, EGR1, OXTR, WWC1,
RAB11FIP1, COL9A2, CRELD2, U2AF2, INTS3, GABRP, MAP7D1, FHOD3, ADM, TFEB, SERPINB4, IL18, HSPA6, RUSC1, ZWINT, CRYAB, PIK3R3, TUBB2A, RBM8A, CASP10, TCERG1, BBOX1, DHFR, CA2, IGSF3,
PCDH9, RNASE2, S100A9, SLC4A4, JUN, COL4A6, SEMA3C, ATP6AP1, DNAJC9, CTSV, CYP27B1, CDC25A, ZNF586, PODXL, PIEZO1, CDR2L, OXCT1, LIG1, ANOS1, HNRNPM, DNAJA1, STARD7, FOSB, CS, RABEP2,
NT5DC2, TNS3, KIF13B, MLEC, HSPB8, TRIM28, RPS6KA1, CAV1, ADGRL2, SLC75A1, KLF11, CAV2, CCDC86, TXNIP, TUBB6, IER5, TSC22D2, BTG2, CPM, SEC14L1, ASRGL1, ELANE, RSRC2, HACD2, LUC7L3,
CDC20, APBB2, EFNB2, PRTN3, PKM, CRYBG3, TMEM164, CDA, AKAP1, NXF1, PLBD1, GADD45B, MACF1, PPL, SETBP1, RERE, PTGER3, SNX11, REC8, FRY, FAM234B, STAP1, ADA2, GUCY1A1, PDZD2,
KHSRP, KRT7, MYRF, RTN3, RRM1, SCRIB, PXN, SERPINB7, NCAPD3, IVNS1ABP, HSPA2, ARAP2, GYS1, FOS, CLUH, ARHGAP17, NUCB1, EFHD1, PLA2G15, ITGB4, RASA4, VCL, COX16, PCNA, ACTN1,
PHACTR4, RTL8C, BAG3, AGRN, NFIB, ATP11B, PLAGL2, SESN1, CEMIP2, PIGG, EPS8L2, NID1, CDH16, GALNT14, CKB, LAMA5, CTPS1, DUSP3, THSD7A, GPI, OSBPL10, BOP1, PTCH1, ZZEF1, MCM3,
SERPINB3, KMT2A, FHL1, ZNF211, HSPA1A, FEN1, ANAPC5, UBE2G2, ZC3HAV1, TEK, SRM, TNFSF10, SERPING1, MED24, SRRT, A2M, KANK1, TARBP1, DNAJC6, MS4A3, CHGB, NAA16, PMAIP1, TES, CHEK1,
TRAK1, HUWE1, DNAJB1, NHERF1, PBX3, HSP90AA1, PDLIM1, PRMT1, HPGD, AK4, OLFML2A, PRPF8, PI3, CDH1, HELLS, RCAN2, ZNF551, KLK5, MAP3K11, DTL, FAM53C, ICMT, SRSF1
